Silenced gene: PROSER1
Species: Homo sapiens
Database: CM4AI KOLF21J CRISPRi Gene Perturbation Atlas, Harmonizome

Up-regulated genes (228):
ABCC11, ABTB2, AGAP3, AGBL4, AMBP, ANKRD62, AOC3, AREG, ARHGAP21, ARL14EPL, ARX, ASB6, ASCL2, B3GNT8, BHLHE40, BOK, C1orf87, C20orf204, CA14, CACNA1B, CCDC159, CDH5, CDSN, CELA2A, CERKL,
CFAP119, CFAP97D2, CHRM1, CHRNB3, CLEC19A, COXFA4L2, CPHXL, CPNE9, CRACDL, CRTAM, CSF1, CSNK2A3, CX3CL1, CXorf58, DDX19A, DDX4, DENND2B, DIRAS2, DMRTC1, DNMT3A, DRC5, EFHC2, EIF2S3B, ELOVL7, ENTPD2,
EOLA1, EOMES, EPO, EPPIN, ERAP2, ERBB2, ERVW-1, ETV5, EVPLL, FBN3, FBXO40, FCAR, FGD2, FGF23, FIG4, FOXA2, FOXD1, GABRR3, GBP6, GCNT4, GDPD3, GH2, GLMP, GNAT2, GPM6A,
GPR151, GPR17, GPR52, GPR6, GPRC5A, GRIN1, GRP, GUCY2F, H3-7, H4C15, HAS2, HCLS1, HCRTR2, HIC1, HLA-DMB, HLA-DOB, HLA-DPA1, HTR3E, HUS1B, IER5L, IGFL3, IGFL4, IL12A, IL5RA, IL9R,
KCNF1, KCNJ9, KCNK7, KIF12, KIF4B, KIFC1, KLHL34, KLK5, KRTAP5-11, LAMA4, LCP1, LCT, LHX5, LMAN1L, LMAN2L, LOC124901449, LRRC55, LRRC70, LRRC74B, LVRN, LY6L, MAP3K4, MBLAC1, MCHR1, MEGF11,
MMP12, MNX1, MOV10L1, MRPL53, MUC1, MYL11, MZB1, NBEAL1, NCOA2, NFE2L3, NGB, NIPSNAP3B, NLRP10, NMBR, NMUR1, NMUR2, NPIPA8, NPPC, NYAP2, OCM, OR1A1, OR2AG2, OR2B6, OR56B1, OR8D4,
OSBPL8, P2RY13, P2RY8, PARP8, PCDH8, PCDHB8, PCDHGA2, PCDHGA8, PCDHGB3, PCDHGC3, PDC, PEX14, PHGR1, PIGT, PIK3R3, PIP, PLEK2, PNLIP, POM121, PRB4, PRDM12, PRELP, PRG4, PRM1, PSD2,
PSMA8, PTP4A1, PXDC1, RABGGTB, RAD51D, RASD1, RBP4, RCN2, RFX7, RGR, RNF149, ROBO4, SACK1C, SCIN, SERPINA10, SIGLECL1, SLC26A7, SLC36A2, SLC39A5, SLC5A11, SLC5A7, SLC7A6, SLC9A4, SOX30, SPAAR,
SPACA6, SPC25, SPMIP1, SPMIP10, TAFA3, TARM1, TBC1D3L, TCEANC, TFPT, THAP3, THEMIS, TMCO2, TMEM179, TRIM50, TSGA13, TSKS, VEGFD, VGLL4, VN1R1, WBP2NL, WDR70, WWC2, ZACN, ZCCHC12, ZNF501,
ZNF695, ZNF831, ZNRF3
